Anethole trithione_hTERT-HPNE
Homo sapiens, Harmonizome dataset Tahoe Therapeutics Tahoe 100M Perturbation Atlas

Anethole trithione perturbation in hTERT-HPNE cell line (Tahoe Therapeutics)

Set type: drug perturbation
Association: gene-drug perturbation associations by differential expression of gene following drug perturbation
Measurement: gene expression by RNA-seq

Increased expression (100):
- MYH9 (myosin heavy chain 9)
- TRIO (trio Rho guanine nucleotide exchange factor)
- AKAP12 (A-kinase anchoring protein 12)
- MYO10 (myosin X)
- FNDC3B (fibronectin type III domain containing 3B)
- HIVEP2 (HIVEP zinc finger 2)
- DST (dystonin)
- MAP4K4 (mitogen-activated protein kinase kinase kinase kinase 4)
- ZSWIM6 (zinc finger SWIM-type containing 6)
- NAV2 (neuron navigator 2)
- PALM2AKAP2 (PALM2 and AKAP2 fusion)
- TMSB10 (thymosin beta 10)
- SPTBN1 (spectrin beta, non-erythrocytic 1)
- KCNMA1 (potassium calcium-activated channel subfamily M alpha 1)
- HDAC9 (histone deacetylase 9)
- MT2A (metallothionein 2A)
- INTS6 (integrator complex subunit 6)
- MSN (moesin)
- TPT1 (tumor protein, translationally-controlled 1)
- FNDC3A (fibronectin type III domain containing 3A)
- ABL2 (ABL proto-oncogene 2, non-receptor tyrosine kinase)
- PLEC (plectin)
- PABPC1 (poly(A) binding protein cytoplasmic 1)
- VCL (vinculin)
- RUNX1 (RUNX family transcription factor 1)
- PPP1R15A (protein phosphatase 1 regulatory subunit 15A)
- UBR5 (ubiquitin protein ligase E3 component n-recognin 5)
- JARID2 (jumonji and AT-rich interaction domain containing 2)
- RPS6 (ribosomal protein S6)
- SAMD4A (sterile alpha motif domain containing 4A)
- FMNL2 (formin like 2)
- SFTPA2 (surfactant protein A2)
- APLP2 (amyloid beta precursor like protein 2)
- EEF2 (eukaryotic translation elongation factor 2)
- ASPH (aspartate beta-hydroxylase)
- MACF1 (microtubule actin crosslinking factor 1)
- TIMP1 (TIMP metallopeptidase inhibitor 1)
- SH3RF1 (SH3 domain containing ring finger 1)
- NR3C1 (nuclear receptor subfamily 3 group C member 1)
- ARHGAP22 (Rho GTPase activating protein 22)
- OGA (O-GlcNAcase)
- DYNC1H1 (dynein cytoplasmic 1 heavy chain 1)
- PTK2 (protein tyrosine kinase 2)
- GPHN (gephyrin)
- ERN1 (endoplasmic reticulum to nucleus signaling 1)
- COL6A2 (collagen type VI alpha 2 chain)
- SEPTIN9 (septin 9)
- LAMC1 (laminin subunit gamma 1)
- ZEB2 (zinc finger E-box binding homeobox 2)
- SLC38A2 (solute carrier family 38 member 2)
- SMYD3 (SET and MYND domain containing 3)
- APP (amyloid beta precursor protein)
- PRELID2 (PRELI domain containing 2)
- SPAG9 (sperm associated antigen 9)
- RBMS3 (RNA binding motif single stranded interacting protein 3)
- ACTN1 (actinin alpha 1)
- CD59 (CD59 molecule (CD59 blood group))
- SPTAN1 (spectrin alpha, non-erythrocytic 1)
- CLIP2 (CAP-Gly domain containing linker protein 2)
- ZC3HAV1 (zinc finger CCCH-type containing, antiviral 1)
- STAT3 (signal transducer and activator of transcription 3)
- DDX5 (DEAD-box helicase 5)
- ANGPTL4 (angiopoietin like 4)
- CRIM1 (cysteine rich transmembrane BMP regulator 1)
- RPL3 (ribosomal protein L3)
- DSCAM (DS cell adhesion molecule)
- ZBTB38 (zinc finger and BTB domain containing 38)
- NAP1L1 (nucleosome assembly protein 1 like 1)
- SRRM2 (serine/arginine repetitive matrix 2)
- PDLIM5 (PDZ and LIM domain 5)
- SEC24D (SEC24 homolog D, COPII component)
- KLC1 (kinesin light chain 1)
- KLF12 (KLF transcription factor 12)
- JAK1 (Janus kinase 1)
- TNIP1 (TNFAIP3 interacting protein 1)
- EIF3A (eukaryotic translation initiation factor 3 subunit A)
- CLIC4 (CLIC family member 4)
- UBR4 (ubiquitin protein ligase E3 component n-recognin 4)
- MCL1 (MCL1 apoptosis regulator, BCL2 family member)
- HELZ (helicase with zinc finger)
- ASCC3 (activating signal cointegrator 1 complex subunit 3)
- TLE4 (TLE family member 4, transcriptional corepressor)
- SH3PXD2A (SH3 and PX domains 2A)
- ARHGAP31 (Rho GTPase activating protein 31)
- HNRNPH1 (heterogeneous nuclear ribonucleoprotein H1)
- CD44 (CD44 molecule (IN blood group))
- CALR (calreticulin)
- TNS1 (tensin 1)
- PTPRM (protein tyrosine phosphatase receptor type M)
- IQGAP1 (IQ motif containing GTPase activating protein 1)
- NEDD4L (NEDD4 like E3 ubiquitin protein ligase)
- MAML2 (mastermind like transcriptional coactivator 2)
- NFKB1 (nuclear factor kappa B subunit 1)
- HNRNPA2B1 (heterogeneous nuclear ribonucleoprotein A2/B1)
- PEAK1 (pseudopodium enriched atypical kinase 1)
- PLOD2 (procollagen-lysine,2-oxoglutarate 5-dioxygenase 2)
- HUWE1 (HECT, UBA and WWE domain containing E3 ubiquitin protein ligase 1)
- MPRIP (myosin phosphatase Rho interacting protein)
- MYL6 (myosin light chain 6)
- ITGA2 (integrin subunit alpha 2)

Decreased expression (100):
- VIM (vimentin)
- PRKG1 (protein kinase cGMP-dependent 1)
- ADAMTS6 (ADAM metallopeptidase with thrombospondin type 1 motif 6)
- HMGA2 (high mobility group AT-hook 2)
- PAPPA (pappalysin 1)
- MMP1 (matrix metallopeptidase 1)
- CXCL8 (C-X-C motif chemokine ligand 8)
- ABI3BP (ABI family member 3 binding protein)
- ADAMTS12 (ADAM metallopeptidase with thrombospondin type 1 motif 12)
- ADGRB3 (adhesion G protein-coupled receptor B3)
- NALF1 (NALCN channel auxiliary factor 1)
- TPM4 (tropomyosin 4)
- HSPA5 (heat shock protein family A (Hsp70) member 5)
- OXR1 (oxidation resistance 1)
- GREM1 (gremlin 1, DAN family BMP antagonist)
- STC1 (stanniocalcin 1)
- SGIP1 (SH3GL interacting endocytic adaptor 1)
- UACA (uveal autoantigen with coiled-coil domains and ankyrin repeats)
- COL1A2 (collagen type I alpha 2 chain)
- ATP13A3 (ATPase 13A3)
- FTH1 (ferritin heavy chain 1)
- PITPNC1 (phosphatidylinositol transfer protein cytoplasmic 1)
- LIMS1 (LIM zinc finger domain containing 1)
- GAPDH (glyceraldehyde-3-phosphate dehydrogenase)
- SERPINE1 (serpin family E member 1)
- DIAPH2 (diaphanous related formin 2)
- SPARC (secreted protein acidic and cysteine rich)
- SEMA5A (semaphorin 5A)
- PDGFRB (platelet derived growth factor receptor beta)
- SIPA1L3 (signal induced proliferation associated 1 like 3)
- SAMD3 (sterile alpha motif domain containing 3)
- RAI14 (retinoic acid induced 14)
- PRRX1 (paired related homeobox 1)
- WNT5A (Wnt family member 5A)
- RPL35A (ribosomal protein L35a)
- OSMR (oncostatin M receptor)
- NCKAP5 (NCK associated protein 5)
- TFPI2 (tissue factor pathway inhibitor 2)
- PDIA3 (protein disulfide isomerase family A member 3)
- CDH13 (cadherin 13)
- LOXL2 (lysyl oxidase like 2)
- INSIG1 (insulin induced gene 1)
- PDE3A (phosphodiesterase 3A)
- PDE4D (phosphodiesterase 4D)
- EIF1 (eukaryotic translation initiation factor 1)
- MEIS1 (Meis homeobox 1)
- GLIS3 (GLIS family zinc finger 3)
- CCDC102B (coiled-coil domain containing 102B)
- LDHA (lactate dehydrogenase A)
- REV3L (REV3 like, DNA directed polymerase zeta catalytic subunit)
- VCAN (versican)
- CRADD (CARD and death domain containing adaptor protein)
- VDAC1 (voltage dependent anion channel 1)
- COL1A1 (collagen type I alpha 1 chain)
- RFX8 (regulatory factor X8)
- SLC8A1 (solute carrier family 8 member A1)
- FAM13A (family with sequence similarity 13 member A)
- PDE8A (phosphodiesterase 8A)
- NID2 (nidogen 2)
- PRR16 (proline rich 16)
- S100A6 (S100 calcium binding protein A6)
- IGF2 (insulin like growth factor 2)
- HLA-E (major histocompatibility complex, class I, E)
- PLPP3 (phospholipid phosphatase 3)
- FOSL1 (FOS like 1, AP-1 transcription factor subunit)
- TGFBI (transforming growth factor beta induced)
- STARD4 (StAR related lipid transfer domain containing 4)
- ERO1A (endoplasmic reticulum oxidoreductase 1 alpha)
- NAMPT (nicotinamide phosphoribosyltransferase)
- NDRG1 (N-myc downstream regulated 1)
- AKT3 (AKT serine/threonine kinase 3)
- DNER (delta/notch like EGF repeat containing)
- PAG1 (phosphoprotein membrane anchor with glycosphingolipid microdomains 1)
- RPS25 (ribosomal protein S25)
- WDR45B (WD repeat domain 45B)
- ADAMTS14 (ADAM metallopeptidase with thrombospondin type 1 motif 14)
- PKM (pyruvate kinase M1/2)
- DSTN (destrin, actin depolymerizing factor)
- CCND1 (cyclin D1)
- PDE4B (phosphodiesterase 4B)
- PHLDA1 (pleckstrin homology like domain family A member 1)
- SOCS5 (suppressor of cytokine signaling 5)
- GRIK5 (glutamate ionotropic receptor kainate type subunit 5)
- P4HB (prolyl 4-hydroxylase subunit beta)
- TIMP2 (TIMP metallopeptidase inhibitor 2)
- KPNB1 (karyopherin subunit beta 1)
- PGK1 (phosphoglycerate kinase 1)
- IL6 (interleukin 6)
- ITGA1 (integrin subunit alpha 1)
- NOTCH3 (notch receptor 3)
- WWTR1 (WW domain containing transcription regulator 1)
- NPTX1 (neuronal pentraxin 1)
- LMAN1 (lectin, mannose binding 1)
- FAM114A1 (family with sequence similarity 114 member A1)
- CCDC91 (coiled-coil domain containing 91)
- CA12 (carbonic anhydrase 12)
- TRAM1 (translocation associated membrane protein 1)
- SNX6 (sorting nexin 6)
- NREP (neuronal regeneration related protein)
- EDNRA (endothelin receptor type A)
